sisomicin
Homo sapiens, Harmonizome dataset LINCS L1000 CMAP Chemical Perturbation Consensus Signatures

Set type: small molecule perturbation
Association: gene-small molecule associations by differential expression of gene following small molecule perturbation
Measurement: gene expression by L1000 assay

Increased expression (1):
ISOC1

Decreased expression (4):
TIMP2 SYNGR3 CASK CDC42
